CPC006 RMUGS 6H-quinacrine dihydrochloride dihydrate-10.0
Homo sapiens, Enrichr library LINCS L1000 Chem Pert

Set type: genes differentially expressed after treatment with a drug or compound
Resource: https://clue.io/

Up-regulated or higher (78):
- AAK1 (AP2 associated kinase 1)
- ABCE1 (ATP binding cassette subfamily E member 1)
- ACAA2 (acetyl-CoA acyltransferase 2)
- ACSBG1 (acyl-CoA synthetase bubblegum family member 1)
- AGRN (agrin)
- AK4 (adenylate kinase 4)
- ALDH1A3 (aldehyde dehydrogenase 1 family member A3)
- ALPK1 (alpha kinase 1)
- ANGEL2 (angel homolog 2)
- APOA1 (apolipoprotein A1)
- ARFGEF1 (ARF guanine nucleotide exchange factor 1)
- ARHGEF6 (Rac/Cdc42 guanine nucleotide exchange factor 6)
- ASS1 (argininosuccinate synthase 1)
- ATP6V0C (ATPase H+ transporting V0 subunit c)
- BCLAF1 (BCL2 associated transcription factor 1)
- BTNL3 (butyrophilin like 3)
- C2orf72 (chromosome 2 open reading frame 72)
- CCL17 (C-C motif chemokine ligand 17)
- CCND1 (cyclin D1)
- CDH6 (cadherin 6)
- CHRNA2 (cholinergic receptor nicotinic alpha 2 subunit)
- CLCN4 (Cl-/H+ antiporter 4)
- CNOT8 (CCR4-NOT transcription complex subunit 8)
- COLGALT2 (collagen beta(1-O)galactosyltransferase 2)
- COPZ1 (coat protein complex I subunit zeta 1)
- CPSF7 (cleavage and polyadenylation specific factor 7)
- CREM (cAMP responsive element modulator)
- CYBB (cytochrome b-245 beta chain)
- DNAH3 (dynein axonemal heavy chain 3)
- DPT (dermatopontin)
- EHD3 (EH domain containing 3)
- EIF3M (eukaryotic translation initiation factor 3 subunit M)
- ERG (ETS transcription factor ERG)
- ESR1 (estrogen receptor 1)
- FGFR3 (fibroblast growth factor receptor 3)
- GGA1 (golgi associated, gamma adaptin ear containing, ARF binding protein 1)
- GNB1L (G protein subunit beta 1 like)
- GPRASP3 (G protein-coupled receptor associated sorting protein family member 3)
- GYG2 (glycogenin 2)
- HAB1
- HACL2 (2-hydroxyacyl-CoA lyase 2)
- HBB (hemoglobin subunit beta)
- HNRNPA3 (heterogeneous nuclear ribonucleoprotein A3)
- IDH3G (isocitrate dehydrogenase (NAD(+)) 3 non-catalytic subunit gamma)
- IER3IP1 (immediate early response 3 interacting protein 1)
- IFI44L (interferon induced protein 44 like)
- IFRD1 (interferon related developmental regulator 1)
- IL27RA (interleukin 27 receptor subunit alpha)
- ITGB3 (integrin subunit beta 3)
- JUN (Jun proto-oncogene, AP-1 transcription factor subunit)
- KIR3DL1 (killer cell immunoglobulin like receptor, three Ig domains and long cytoplasmic tail 1)
- KNL1 (kinetochore scaffold 1)
- LINC00339 (long independently transcribed non-coding RNA 339)
- MAPRE3 (microtubule associated protein RP/EB family member 3)
- MEAK7 (MTOR associated protein MEAK7)
- MFNG (MFNG O-fucosylpeptide 3-beta-N-acetylglucosaminyltransferase)
- NKAPD1 (NKAP domain containing 1)
- NPHS2 (NPHS2 stomatin family member, podocin)
- NR2F6 (nuclear receptor subfamily 2 group F member 6)
- NR3C1 (nuclear receptor subfamily 3 group C member 1)
- NR3C2 (nuclear receptor subfamily 3 group C member 2)
- P4HA2 (prolyl 4-hydroxylase subunit alpha 2)
- PNLIPRP2 (pancreatic lipase related protein 2 (gene/pseudogene))
- PPFIBP2 (PPFIB scaffold protein 2)
- PRAMEF11 (PRAME family member 11)
- PRAMEF12 (PRAME family member 12)
- PRPF18 (pre-mRNA processing factor 18)
- PRR16 (proline rich 16)
- PTPN22 (protein tyrosine phosphatase non-receptor type 22)
- RARB (retinoic acid receptor beta)
- RASGRP2 (RAS guanyl releasing protein 2)
- ST3GAL6 (ST3 beta-galactoside alpha-2,3-sialyltransferase 6)
- ST8SIA3 (ST8 alpha-N-acetyl-neuraminide alpha-2,8-sialyltransferase 3)
- STX1A (syntaxin 1A)
- TCF12 (transcription factor 12)
- TNFRSF25 (TNF receptor superfamily member 25)
- ULK2 (unc-51 like autophagy activating kinase 2)
- ZSCAN18 (zinc finger and SCAN domain containing 18)

Down-regulated or lower (94):
- ADAMTS7 (ADAM metallopeptidase with thrombospondin type 1 motif 7)
- ADK (adenosine kinase)
- AMDHD2 (amidohydrolase domain containing 2)
- ANKRD10 (ankyrin repeat domain 10)
- APMAP (adipocyte plasma membrane associated protein)
- ARHGAP35 (Rho GTPase activating protein 35)
- ARID5B (AT-rich interaction domain 5B)
- ARIH2 (ariadne RBR E3 ubiquitin protein ligase 2)
- ASB4 (ankyrin repeat and SOCS box containing 4)
- ATP2B2 (ATPase plasma membrane Ca2+ transporting 2)
- ATP2B3 (ATPase plasma membrane Ca2+ transporting 3)
- ATP2C1 (ATPase secretory pathway Ca2+ transporting 1)
- BNIP3L (BCL2 interacting protein 3 like)
- C5 (complement C5)
- CA4 (carbonic anhydrase 4)
- CALU (calumenin)
- CARMIL1 (capping protein regulator and myosin 1 linker 1)
- CCHCR1 (coiled-coil alpha-helical rod protein 1)
- CCR2 (C-C motif chemokine receptor 2)
- CCR9 (C-C motif chemokine receptor 9)
- CD28 (CD28 molecule)
- CDT1 (chromatin licensing and DNA replication factor 1)
- CENPC (centromere protein C)
- CHIC2 (cysteine rich hydrophobic domain 2)
- CREBBP (CREB binding lysine acetyltransferase)
- CTTN (cortactin)
- CYTH1 (cytohesin 1)
- DDX19A (DEAD-box helicase 19A)
- DDX4 (DEAD-box helicase 4)
- DHTKD1 (dehydrogenase E1 and transketolase domain containing 1)
- DLAT (dihydrolipoamide S-acetyltransferase)
- DNAH17 (dynein axonemal heavy chain 17)
- DNAJC4 (DnaJ heat shock protein family (Hsp40) member C4)
- DPYD (dihydropyrimidine dehydrogenase)
- EDA2R (ectodysplasin A2 receptor)
- EED (embryonic ectoderm development)
- EIF4A1 (eukaryotic translation initiation factor 4A1)
- ELF5 (E74 like ETS transcription factor 5)
- EML3 (EMAP like 3)
- ERC2 (ELKS/RAB6-interacting/CAST family member 2)
- EZH1 (enhancer of zeste 1 polycomb repressive complex 2 subunit)
- FBXL12 (F-box and leucine rich repeat protein 12)
- FUT3 (fucosyltransferase 3 (Lewis blood group))
- GET1 (guided entry of tail-anchored proteins factor 1)
- GLRX (glutaredoxin)
- GNPDA1 (glucosamine-6-phosphate deaminase 1)
- GRB10 (growth factor receptor bound protein 10)
- GTF3C5 (general transcription factor IIIC subunit 5)
- HBB (hemoglobin subunit beta)
- HDAC6 (histone deacetylase 6)
- HERC4 (HECT and RLD domain containing E3 ubiquitin protein ligase 4)
- HFE (homeostatic iron regulator)
- HLA-DRA (major histocompatibility complex, class II, DR alpha)
- HSPH1 (heat shock protein family H (Hsp110) member 1)
- IGHM (immunoglobulin heavy constant mu)
- JADE2 (jade family PHD finger 2)
- KIF14 (kinesin family member 14)
- LHX1 (LIM homeobox 1)
- LIPA (lipase A, lysosomal acid type)
- MELK (maternal embryonic leucine zipper kinase)
- MNAT1 (MNAT1 component of CDK activating kinase)
- NQO2 (N-ribosyldihydronicotinamide:quinone dehydrogenase 2)
- OPLAH (5-oxoprolinase, ATP-hydrolysing)
- OR2W1 (olfactory receptor family 2 subfamily W member 1)
- OXA1L (OXA1L mitochondrial inner membrane insertase)
- PKLR (pyruvate kinase L/R)
- PLP1 (proteolipid protein 1)
- PLXDC1 (plexin domain containing 1)
- PLXNA1 (plexin A1)
- PPP1R14B (protein phosphatase 1 regulatory inhibitor subunit 14B)
- PRX (periaxin)
- PSMD2 (proteasome 26S subunit ubiquitin receptor, non-ATPase 2)
- PSPH (phosphoserine phosphatase)
- PUM2 (pumilio RNA binding family member 2)
- QTGAL (queuosine-tRNA galactosyltransferase)
- RAB3GAP1 (RAB3 GTPase activating protein catalytic subunit 1)
- RALA (RAS like proto-oncogene A)
- RFPL2 (ret finger protein like 2)
- RFX1 (regulatory factor X1)
- RGS5 (regulator of G protein signaling 5)
- RNASEH2A (ribonuclease H2 subunit A)
- RPL18 (ribosomal protein L18)
- RPL31 (ribosomal protein L31)
- SIKE1 (suppressor of IKBKE 1)
- SLC22A1 (solute carrier family 22 member 1)
- SLC3A2 (solute carrier family 3 member 2)
- SMNDC1 (survival motor neuron domain containing 1)
- SORBS3 (sorbin and SH3 domain containing 3)
- SOX11 (SRY-box transcription factor 11)
- SQLE (squalene epoxidase)
- SSTR3 (somatostatin receptor 3)
- TMEM230 (transmembrane protein 230)
- TSKU (tsukushi, small leucine rich proteoglycan)
- ZNF586 (zinc finger protein 586)
